Organism: Homo sapiens
Source: Harmonizome dataset Tahoe Therapeutics Tahoe 100M Perturbation Atlas
Set type: drug perturbation
Association: gene-drug perturbation associations by differential expression of gene following drug perturbation
Measurement: gene expression by RNA-seq

Increased expression (100):
- SCD (stearoyl-CoA desaturase)
- ERO1A (endoplasmic reticulum oxidoreductase 1 alpha)
- HSPA5 (heat shock protein family A (Hsp70) member 5)
- ITGB1 (integrin subunit beta 1)
- ADAM10 (ADAM metallopeptidase domain 10)
- KDM3A (lysine demethylase 3A)
- NAMPT (nicotinamide phosphoribosyltransferase)
- ZNF292 (zinc finger protein 292)
- SSBP2 (single stranded DNA binding protein 2)
- RBM39 (RNA binding motif protein 39)
- HSP90B1 (heat shock protein 90 beta family member 1)
- RBPJ (recombination signal binding protein for immunoglobulin kappa J region)
- ZFAND3 (zinc finger AN1-type containing 3)
- DSCAM (DS cell adhesion molecule)
- EEF2 (eukaryotic translation elongation factor 2)
- TJP1 (tight junction protein 1)
- GOLGA4 (golgin A4)
- EML4 (EMAP like 4)
- PPP2R2A (protein phosphatase 2 regulatory subunit Balpha)
- KMT2E (lysine methyltransferase 2E (inactive))
- FLNB (filamin B)
- NFAT5 (nuclear factor of activated T cells 5)
- ELOVL5 (ELOVL fatty acid elongase 5)
- NBAS (NBAS subunit of NRZ tethering complex)
- MINDY2 (MINDY lysine 48 deubiquitinase 2)
- CDC73 (cell division cycle 73)
- PGK1 (phosphoglycerate kinase 1)
- CAMTA1 (calmodulin binding transcription activator 1)
- NUP58 (nucleoporin 58)
- TXNIP (thioredoxin interacting protein)
- QKI (QKI, KH domain containing RNA binding)
- GNPDA1 (glucosamine-6-phosphate deaminase 1)
- TFG (trafficking from ER to golgi regulator)
- HDAC9 (histone deacetylase 9)
- GARS1 (glycyl-tRNA synthetase 1)
- CCNL1 (cyclin L1)
- RNF145 (ring finger protein 145)
- EVI5 (ecotropic viral integration site 5)
- EIF4A2 (eukaryotic translation initiation factor 4A2)
- EZR (ezrin)
- ZEB1 (zinc finger E-box binding homeobox 1)
- XPO1 (exportin 1)
- WAC (WW domain containing adaptor with coiled-coil)
- MSI2 (musashi RNA binding protein 2)
- RTN4 (reticulon 4)
- PCBP2 (poly(rC) binding protein 2)
- TXNRD1 (thioredoxin reductase 1)
- TBL1XR1 (TBL1X/Y related 1)
- DYRK1A (dual specificity tyrosine phosphorylation regulated kinase 1A)
- PICALM (phosphatidylinositol binding clathrin assembly protein)
- EEF1A1 (eukaryotic translation elongation factor 1 alpha 1)
- ANKRD11 (ankyrin repeat domain 11)
- ECT2 (epithelial cell transforming 2)
- CNOT6L (CCR4-NOT transcription complex subunit 6 like)
- NCKAP1 (NCK associated protein 1)
- PYGB (glycogen phosphorylase B)
- ADAM9 (ADAM metallopeptidase domain 9)
- BRWD1 (bromodomain and WD repeat domain containing 1)
- FNDC3B (fibronectin type III domain containing 3B)
- APP (amyloid beta precursor protein)
- PDGFC (platelet derived growth factor C)
- SETD5 (SET domain containing 5)
- GSK3B (glycogen synthase kinase 3 beta)
- UBE2D3 (ubiquitin conjugating enzyme E2 D3)
- UBR5 (ubiquitin protein ligase E3 component n-recognin 5)
- JMJD1C (jumonji domain containing 1C)
- RPL3 (ribosomal protein L3)
- BTAF1 (B-TFIID TATA-box binding protein associated factor 1)
- USP3 (ubiquitin specific peptidase 3)
- ZMYM2 (zinc finger MYM-type containing 2)
- VCL (vinculin)
- BIRC6 (baculoviral IAP repeat containing 6)
- KDM6A (lysine demethylase 6A)
- PTK2 (protein tyrosine kinase 2)
- UBA6 (ubiquitin like modifier activating enzyme 6)
- PUM2 (pumilio RNA binding family member 2)
- SMYD3 (SET and MYND domain containing 3)
- LDHA (lactate dehydrogenase A)
- HSPA9 (heat shock protein family A (Hsp70) member 9)
- COG5 (component of oligomeric golgi complex 5)
- CHD1 (chromodomain helicase DNA binding protein 1)
- LPP (LIM domain containing preferred translocation partner in lipoma)
- EXT1 (exostosin glycosyltransferase 1)
- ANK2 (ankyrin 2)
- TMEM41B (transmembrane protein 41B)
- KMT2C (lysine methyltransferase 2C)
- VPS13A (vacuolar protein sorting 13 homolog A)
- RLF (RLF zinc finger)
- HELZ (helicase with zinc finger)
- NF1 (neurofibromin 1)
- MLLT10 (MLLT10 histone lysine methyltransferase DOT1L cofactor)
- TOP2B (DNA topoisomerase II beta)
- PARD3 (par-3 family cell polarity regulator)
- ELP2 (elongator acetyltransferase complex subunit 2)
- ARID2 (AT-rich interaction domain 2)
- TNRC6B (trinucleotide repeat containing adaptor 6B)
- MATR3 (matrin 3)
- CASC3 (CASC3 exon junction complex subunit)
- FXR1 (FMR1 autosomal homolog 1)
- PTBP2 (polypyrimidine tract binding protein 2)

Decreased expression (100):
PTMA, RPS8, RPLP1, BMP10, RPS6, RPS19, B3GALT1, RPL35A, CPED1, RPL37A, RPL23, RPL26, NAV2, MT2A, RPL31, RPL34, TPT1, MKI67, TMSB10, RPL36, RPL12, RPS17, FTL, RPL9, RPS12,
NBEA, RPS3, GLI3, SMC4, ALDH1A2, CENPF, RPLP2, HSP90AA1, RPL18, TUBB4B, TOP2A, PFN1, RPS27A, TBCA, RPS27, RPS21, RPL11, RPS29, CENPE, NFE2L2, SLC1A3, RPL19, NUCKS1, LOC102724023, PRG2,
RBMS3, DIAPH3, CUX1, RPS16, PDE7B, S100A9, RPL37, UQCRB, RPS13, ARL6IP1, RACK1, RPL27A, PRDX2, HJURP, INTS6, EMP3, RPLP0, RPL17-C18orf32, AEBP2, CEP112, RPL27, TPX2, RPL35, HSPB1, S100A4,
RPS14, FN1, IFI16, ASPM, SDK1, TUBA1B, IFITM3, NACA, SCLT1, RFC3, ACTG1, TPI1, RPL5, RPS10, VIM, RPS24, RPL8, RPL30, PRUNE2, HMGB1, RPL13A, APLF, FER1L6, RPS5, PABPN1

Set: Dapagliflozin ((2S)-1,2-propanediol, hydrate)_SNU-1
Dapagliflozin ((2S)-1,2-propanediol, hydrate) perturbation in SNU-1 cell line (Tahoe Therapeutics)
